Organism: Mus musculus
Source: Enrichr library HDSigDB Mouse 2021
Set type: gene signatures collected for Huntington's disease research
Resource: https://www.hdinhd.org/

Genes (44):
Hook1, Gldc, Slpi, Elmo1, Msln, Sorcs1, Aebp1, Shtn1, Sh3kbp1, Rnf130, Aldh3a1, Rgs2, Slc51a, Arg1, Serpinb8, Tbx18, Tspan8, Pah, Xdh, Ly6e, S100a16, Mgat3, Bcl3, Gpx7, Vnn1,
Gpm6a, Adgrg2, Rec114, Cmpk2, Fgf5, Prr16, Elf3, Fam180a, Adcy8, Sh3tc1, Fetub, Neto2, Entpd2, Lactb2, Ina, Cd83, Igf1, Adam23, Stap2

Set: Top 50 Up-Regulated Genes In HD Rat Striatal Cells PMID28920088
Study: PMID:28920088
